Gene list: CPC013 HT29 6H-s-8599-10.0
Species: Homo sapiens
Database: Enrichr library LINCS L1000 Chem Pert
Set type: genes differentially expressed after treatment with a drug or compound
Resource: https://clue.io/

Up-regulated or higher (12):
- CBLL1 (Cbl proto-oncogene like 1)
- SNCA (synuclein alpha)
- CREBBP (CREB binding lysine acetyltransferase)
- ASRGL1 (asparaginase and isoaspartyl peptidase 1)
- MNAT1 (MNAT1 component of CDK activating kinase)
- CDC14A (cell division cycle 14A)
- C5 (complement C5)
- JUN (Jun proto-oncogene, AP-1 transcription factor subunit)
- ADH5 (alcohol dehydrogenase 5 (class III), chi polypeptide)
- ALDH1A3 (aldehyde dehydrogenase 1 family member A3)
- COL4A3 (collagen type IV alpha 3 chain)
- TRIM13 (tripartite motif containing 13)

Down-regulated or lower (15):
ALX3 AMACR AMDHD2 ANKRD36BP2 ATXN10 BCLAF1 CARMIL1 CCR9 DDIT4 KLHL21 MRPL19 NABP1 NOS3 SH3BP5 SMNDC1
